GSE184892 4 V 5 TREHALOSE HUMAN
Homo sapiens, Enrichr library RummaGEO DrugPerturbations 2025

Study: GSE184892
Set type: genes differentially expressed after treatment with a drug or compound
Resource: https://rummageo.com/

Up-regulated or higher (626):
ITGA10, CDR2L, FASN, PI4KB, RAPGEF1, LOXL2, GPX1, AP1S1, KLC3, SLC35B2, ALAS1, SLC38A7, CES2, MMP12, TOLLIP, HEXB, RAB9A, TMEM119, SUPT6H, WASHC2C, XPC, RNASEK, GRINA, NBR1, NTPCR,
TM7SF2, OPTN, PSEN2, TULP4, MTCH2, IGFBP5, TMEM120A, BCL6, UBTD1, TMEM33, SMG5, SNX2, RRAGD, BCL2L1, SEC11C, TRAF7, SUSD6, SLC20A1, NSDHL, CLN3, SLC3A2, SDC1, RGCC, FBXO22, CDK2AP1,
TSC22D4, GNPTAB, AP1B1, NHERF1, SLC38A1, FDPS, SAMD4B, PELI3, KLF11, UCHL1, CD164, DHRS3, HSPA9, MVK, SEC14L2, IFRD1, SNX8, APP, RALGDS, ITPKB, KIAA1671, ATP6V1A, ATP6V0E1, PRG2, EGFL7,
MRPS6, ATP6V1F, DHCR24, TRIB3, LPXN, TRUB2, PIP4P1, ISYNA1, FADS2, RND3, POMT2, SPRING1, MAFG, FBLN1, TMEM38B, MXI1, CTSB, ATP6V0A1, ZNF697, NUDT14, BLCAP, HSD17B14, ATP6V1G1, RAP2B, CYP51A1,
GATB, ZFP36L1, DYNC1H1, XPR1, ATP6V0D1, TBC1D9B, CTNS, VAT1, RRM2B, PRR5L, PEX26, METAP1, ULK3, DRAM1, SCD, THAP8, TFPI2, RCBTB1, PI4K2A, TBC1D2, AKT1S1, LPIN1, MIMS2, TUFM, FBXO44,
EHD3, TAX1BP3, MRGPRF, LOC102724428, BCAR1, DPT, CABLES1, UBL4A, RRAGC, SUPT5H, TMEM184B, WASHC2A, ATP6V0B, CMBL, MEF2D, PFKM, ATG2A, HPS4, MGLL, SCRN1, METTL23, PAQR5, FYCO1, USF2, MLST8,
DPP4, WBP2, ERG28, SIGMAR1, DDIT4, DDB2, IPO13, CIC, RAB5C, RAB29, NCOA3, GPNMB, ORAI2, NTN4, DUSP10, ACSS2, PGAP6, TBC1D17, TRIM22, SBDS, ASAH1, ZNF219, ZSWIM8, DYRK3, IDH3G,
PHF1, HMGCR, PDZD2, LMBR1, HEXA, ANGPT2, AFF4, HS3ST2, SRPX2, ORAI3, SNRPN, PIDD1, SLC16A2, IER5L, H2BC5, CBX4, ATP6V1H, PCDHB16, TNFRSF10B, CYFIP2, FOXF1, NPC1, IDH1, PPP2R5B, SLC17A5,
FDXR, B4GALT5, RNASEH2C, CASP12, PCNX4, VOPP1, VEGFB, SPNS1, CSF1, LIMK1, MDM2, ARMC9, GNS, STX3, GPRC5A, TNFRSF14, PRRC2C, FAM162A, PTGES, PSKH1, ZNF385A, VPS18, AKR1B1, HCFC1R1, WDR6,
HADHB, SLC27A4, SLC9B2, POM121C, INPP4B, TNFRSF10A, TOB1, EDEM1, RITA1, AVPI1, ATP6V0C, MTO1, RABGAP1, SH3D19, GOT2, TCTA, SPIRE2, APBA1, CDPF1, GRN, HEXIM1, RDH11, CORO1B, FBLN5, ABHD4,
HSPA4L, GASK1B, LTBR, ABCC10, TFRC, TMEM126B, SPON1, ENO2, SERINC2, MECP2, SPIRE1, KIF1C, GLMP, MCOLN1, NKIRAS1, ZNF106, KIF26B, ADH5, MLPH, AKR1C2, CTSD, CLCN7, ARHGEF3, SPG21, H1-2,
MGAT4B, SLC38A12, VAC14, TMEM131, NR1D1, PRDX3, ADAMTS5, TRAK1, FBXL7, RPP25, GPER1, VPS37B, GTF3C1, WDR74, ANXA4, HPS1, MFSD1, AP3D1, PHLDA3, MKNK2, RALA, NEFM, TNFRSF10C, PLA2G15, EPS8L2,
ATP6V1B2, REPIN1, SYNRG, LYPLA2, GHITM, LRFN4, ITPR3, SLCO4A1, MOSPD1, ACOX1, PRDX5, EDA2R, CYLD, EIF4A2, HUWE1, ADCY8, SCARB1, STPG1, ACO2, LYNX1, CCDC90B, RERE, LOC112694756, GDF15, RAB7A,
ITGA5, FRY, ZNFX1, SQSTM1, PIGG, RETSAT, MSMO1, PLIN2, TM7SF3, HSPB8, TRPV2, M6PR, H2AC6, TMEM255B, GNPDA1, CTTN, UBC, PEA15, MLF2, CCN3, TMEM97, RNF167, NPC2, MROH1, E2F7,
TAF6L, PEG3, RIPOR1, PLXNB2, RAB32, PRKD2, BCAR3, KRT17, PIP4K2C, MMP3, NUPR1, RENBP, MAPK7, MUSK, PRSS35, SLC2A1, CELF2, CNNM1, GM2A, TNFRSF10D, LDAF1, QPRT, PANK2, DSEL, SQLE,
TIMMDC1, NEFL, SPPL2A, PARD6G, HS1BP3, ARHGAP24, FAHD1, LTAP1, HPCAL1, ARVCF, TIGAR, PDP2, INKA2, KCNAB2, SULF2, ZMAT3, CGNL1, FKBP1A, SLC23A1, AKR1C1, COPS8, MAP1LC3B, ATP6V1E1, LRRC32, PLK3,
SLC39A11, IDI1, SV2A, HSD3B7, ITPKC, DUSP4, CTSA, AOX1, ANK1, MVD, SDCBP, MYO1E, HTRA1, BLOC1S2, SAP18, HMOX1, SC5D, ABTB2, POLR2A, LRRN4CL, SOD2, JADE2, TAC4, SERPINE2, ATP5MC3,
UPP1, SPATA18, PPT1, CERT1, EIF4G3, CEMIP, NIPAL3, TMEM127, PHLDB3, TMEM150A, WHRN, S100A4, PSPC1, H1-0, CRACD, AGFG2, CXXC1, EREG, IDH3B, SYT14, CARS2, IRAK1, SCAF1, RBM19, EIF3I,
CEP170B, TP53INP1, EPAS1, DGKA, SH2D5, MKLN1, CAPN1, AEN, OSBPL3, SESN1, APRT, HSPH1, CC2D1B, AHNAK2, MRPS24, NAP1L5, NOMO1, SHISA5, PNPO, ITM2C, CDCP1, SLC16A6, CLCN4, POLR1A, PERP,
RAB3IL1, KIAA0930, ACD, AKR1C3, PEBP1, PLEKHM1, ITGA3, CLCN5, EPHX1, CNIH3, GBA1, SLC6A15, UAP1L1, BTG2, NAT8, NOTUM, BCAP31, SLC6A4, CEP250, CIPC, RARRES2, PENK, CDIP1, ATP6AP1, FOXRED2,
RNF6, SLC36A1, TRIM47, LAMTOR1, ANKRD17, PBXIP1, PCYT2, POU2F2, HMGXB3, ZFYVE26, WDR81, BAG6, TBC1D16, TOMM34, USP9X, CIZ1, PGAM4, DUSP3, SLC48A1, CDKN2B, PTPRF, PIP5K1C, CAB39L, EPHB1, RGS9BP,
CSTB, FABP3, FOXQ1, IGF2R, DUSP14, SLC61A1, APLP2, ATP5F1B, SHC3, ISCU, ALDOC, GFM1, PPP2R1A, STARD10, SLC25A39, STOM, SLC35F5, SLC6A8, DCTN1, ATF5, SLC25A4, PTPRU, ANKRD34A, BLTP2, PGRMC1,
VWCE, RETREG2, SDHB, ADPRHL1, MPC2, SLC2A6, DVL2, OSTM1, ZNF561, ATP6V1C1, SPHK2, CTSK, AMDHD2, ABR, NTAN1, GSTO1, VDAC2, H2BC11, HOOK2, NAGLU, ARL4C, LRP10, ANO10, PLEKHM2, FDFT1,
H2BC12, RNF14, CDK4, ATP1A4, CYSTM1, PRKX, PLEKHF1, SOAT2, EI24, SLC4A11, SLC41A1, ERP29, NAPSA, APBB2, VPS26C, PRXL2A, PFKFB3, PPP6R1, FNIP2, TXN2, PGF, RNF19B, ACLY, PEPD, ITGA2,
PLEKHB2, H4C15, SOAT1, DHCR7, TPRG1L, LAMA1, PPIA, EPHA2, PGM2L1, ATP1B3, NOMO3, ZNF79, B3GAT3, ATP6V0E2, BLVRB, CLPTM1, LAMP1, FGF13, TMEM25, LRPPRC, PCDH7, PRNP, SLC5A3, TRAPPC2L, HSPE1,
NR1H2

Down-regulated or lower (655):
ABL1, ABLIM1, ABTB3, ACE, ACTG1, ACTR2, ADAM12, ADAMTS1, ADAMTS2, ADAMTS4, ADAMTSL1, ADD1, AEBP1, AFAP1, AHR, AKT1, ALDH1A3, ALDH1L2, ANKRD13A, ANLN, ANP32B, ANP32E, ANPEP, ANTXR2, ANXA2,
ANXA6, APAF1, APCDD1, APCDD1L, APOBEC3B, APOL6, APPL2, ARB2A, ARF5, ARHGAP11A, ARHGAP19, ARL6IP1, ARMCX2, ARPC5, ARPIN-AP3S2, ASF1B, ASPH, ASPM, ATAD2, ATF7IP, ATP10A, AURKA, AURKB, AXL, B2M,
B4GALT1, BACC1, BAHCC1, BIRC5, BMAL2, BMP1, BRCA1, BUB1, BUB1B, BZW1, C1orf21, C1R, C1S, CA5B, CALD1, CALM1, CALM2, CALM3, CALR, CAPZB, CAV1, CAVIN1, CBX5, CCDC71L, CCDC80,
CCDC85A, CCNA2, CCNB1, CCNB2, CCNE2, CCNF, CD151, CD248, CD47, CD99, CDC20, CDC42EP1, CDC45, CDC6, CDCA2, CDCA3, CDCA5, CDCA7L, CDCA8, CDH11, CDH2, CDK1, CDK2AP2, CDK6, CDKN2C,
CDKN3, CDT1, CENPA, CENPE, CENPF, CENPK, CENPN, CENPO, CEP55, CEP78, CERCAM, CFH, CHAF1A, CHAF1B, CHSY3, CHTF18, CILP2, CIP2A, CKAP2, CKAP2L, CKAP4, CKAP5, CKS1B, CLEC14A, CLSPN,
CNGA3, CNKSR3, CNN2, COL11A1, COL12A1, COL14A1, COL15A1, COL16A1, COL18A1, COL21A1, COL3A1, COL5A1, COL5A2, COL5A3, COL6A3, COL6A6, COL8A1, COLEC12, COMP, COPG1, COPZ2, CORIN, CPAP, CPXM1, CRELD2,
CRISPLD2, CRYBG1, CSMD2, CSRP1, CTDSP2, CTHRC1, CTNNAL1, CTNNBIP1, CTSC, CUX1, CXCL12, CXCL14, CXCL2, CXCL3, CXCL8, CYB561, DCHS1, DCLK2, DCN, DDX39B, DDX60, DEK, DEPDC1, DIAPH3, DIP2C,
DIRAS3, DLGAP5, DNAJC2, DNAJC22, DNAJC5, DNM1, DNMBP, DOCK2, DRAP1, DTL, DTX3L, DUT, E2F1, ECT2, EFEMP2, EFHD2, EGR1, EGR3, ELFN1, EML1, ENPP1, ENPP2, EPB41L2, ERAP1, ESCO2,
ESPL1, EXT1, FAM110A, FAM114A1, FAM3C, FANCA, FANCB, FANCD2, FARP2, FBLN2, FBN1, FEN1, FERMT2, FIBIN, FKBP10, FKBP11, FKBP5, FKBP9, FLNA, FLNB, FLOT1, FMN2, FMNL3, FN1, FOS,
FOSB, FOXM1, FSTL1, FUBP1, FZD1, G2E3, GALNT10, GBP1, GCNT1, GINS2, GJD3, GLDN, GLG1, GMPS, GPC4, GREM1, GREM2, GRID1, GRK6, GTSE1, H2AX, H2AZ2, H6PD, HAS2, HEPH,
HIP1, HJURP, HLA-A, HLA-B, HLA-C, HMGB1, HMGB2, HMGB3, HMGN2, HMMR, HNRNPA0, HNRNPA1, HNRNPA2B1, HNRNPD, HNRNPU, HSP90B1, HSPA5, HSPB6, HSPG2, HTRA3, HYOU1, ID2, IDH2, IFITM2, IGFBP3,
IL11, IL11RA, ILF2, INCENP, IQGAP3, ISLR, ITGA6, ITGB1, JPT1, JPT2, KANK4, KBTBD11, KCNAB3, KCTD10, KCTD3, KDELR2, KDELR3, KHDRBS1, KIAA1549L, KIAA1755, KIF11, KIF14, KIF18A, KIF18B, KIF20A,
KIF20B, KIF22, KIF23, KIF2C, KIF4A, KIFC1, KLF6, KMT5A, KNL1, KNTC1, KPNA2, KPNA4, KPNB1, KREMEN1, KRT19, LAMA2, LIN7A, LMAN1, LMNB1, LMNB2, LMO7, LMOD1, LOX, LOXL1, LOXL4,
LPAR1, LRATD1, LRP11, LRRC15, LRRC45, LSM14A, LTBP1, LTBP3, MAD1L1, MAD2L2, MAGED1, MAGED2, MANF, MAP1B, MARCKS, MATN2, MCM10, MCM3, MCM4, MCM5, MCM6, MCM7, MCM8, MCMBP, MDC1,
MEIS3, MELK, MFAP2, MICOS10-NBL1, MKI67, MMD, MORF4L1, MORF4L2, MOXD1, MSRB3, MXRA5, MXRA7, MYBL1, MYBL2, MYCBP2, MYH10, MYH9, MYO1E, NAALADL2, NAP1L1, NCAPD2, NCAPD3, NCAPG, NCAPG2, NDC1,
NDC80, NECTIN3, NEK2, NEK7, NES, NEURL1B, NFKBIZ, NID1, NLN, NNMT, NREP, NRN1, NSD2, NT5DC2, NT5E, NTNG2, NTSR1, NUCB1, NUCB2, NUCKS1, NUF2, NUMBL, NUP153, NUSAP1, OAS3,
ODF2, OLFML2B, OS9, OSBPL5, P4HB, PABPC1, PABPC4, PACS1, PAPSS2, PARPBP, PBK, PCOLCE, PCSK7, PDGFRA, PDIA3, PDIA4, PDIA6, PDLIM5, PHETA2, PHF19, PHLPP1, PHTF2, PIMREG, PKD1, PKMYT1,
PLAUR, PLEKHA4, PLEKHG4, PLEKHG4B, PLK1, PLK4, POLE, POLK, POLR1A, POSTN, POTEF, PPIB, PPIH, PPP1R12A, PPP2R3A, PRC1, PRIM2, PRKCA, PRPF38B, PRR11, PRSS23, PSIP1, PSME1, PSME2, PTBP1,
PTEN, PTGER2, PTGES3, PTGFR, PTGS1, PTP4A2, PTTG1IP, PXDN, PYCR1, QKI, QSOX1, RAB30, RAB34, RACGAP1, RAD21, RAD51AP1, RAI1, RASA3, RBBP7, RBL1, RBM25, RBM3, RBMX, RCC1, RDX,
RFC4, RFC5, RFLNB, RFTN1, RGMB, RGS2, RIPK1, RIPK2, RNASEH2A, RNPS1, RPL10A, RPL11, RPL12, RPL14, RPL15, RPL21, RPL22L1, RPL26, RPL3, RPL32, RPLP0, RPN2, RPS15A, RPS18, RPS25,
RPS27A, RPS3A, RPS4X, RPS6, RPS7, RPS8, RRM1, RRM2, S100A10, SACK1D, SAMD11, SCARA3, SCARF2, SCUBE3, SDC2, SDK1, SEMA3A, SEMA3C, SERBP1, SERPINB7, SERPINF1, SERPINH1, SESTD1, SETD2, SFPQ,
SFRP1, SGO1, SGO2, SH3RF1, SHCBP1, SHOX2, SKA1, SKA2, SKA3, SLC14A1, SLC19A1, SLC1A5, SLC25A15, SLC2A10, SLC7A1, SLC9D1, SLFN11, SLIT2, SLIT3, SMAD3, SMAD6, SMAD9, SMAP2, SMARCC1, SMC4,
SMOX, SNED1, SNRPD3, SOCS3, SOCS5, SORCS2, SOS1, SPAG5, SPARC, SPATS2L, SPC25, SPCS3, SPDL1, SPHKAP, SPRY4, SPTLC2, SRSF1, SRSF10, SRSF2, SRSF3, SRSF6, SSPN, SSR2, SSRP1, SSTR1,
STMN1, STXBP5, SULF1, SUN2, SURF4, SYNE3, SYNGAP1, TACC3, TAF1D, TAFA5, TARDBP, TBX2, TCAF1, TCF19, TEAD1, TENM2, TENM3, TENT4B, TGFB1I1, TGFBI, TGFBR2, TIMP3, TJP2, TK1, TLE3,
TLN1, TLN2, TMED2, TMEM214, TMEM47, TMOD3, TMPO, TNPO1, TNS1, TNS2, TOP2A, TPM1, TPM2, TPM3, TPM4, TPT1, TPX2, TRA2B, TRAF3, TRHDE, TRMT9B, TROAP, TTK, TUBA1A, TUBA1B,
TUBB, TUBB3, TXNDC5, UAP1, UBE2C, UBE2E3, UBTF, UCMA, UHRF1, USP12, VCAN, VCL, VEGFC, VGLL3, VIM, WASF2, WDR76, WIPF1, WLS, WNT5B, WNT7B, XYLT1, ZBTB41, ZFP36, ZNF367,
ZNF395, ZNF496, ZWILCH, ZWINT, ZYX
